# LGR5 knockdown 96h HA1E

Organism: Homo sapiens
Source: Enrichr library L1000 Kinase and GPCR Perturbations
Set type: genes differentially expressed after knockdown, knockout, mutation or overexpression of the named gene
Resource: https://clue.io/

Up-regulated or higher (300):
POU2F1, ZNF355P, ASCL3, DDA1, LCN1, ST3GAL2, CRYAA, MYH4, PRB3, THAP9, E2F2, KCNA10, FOXO1, RAB17, KATNIP, OPN1SW, EMX1, SLC8A1, GPX5, ME3, MTMR10, CEP290, PPBPP2, FAM204A, CHRNA2,
GTPBP1, CACNA1G, OR1D2, PLA2G2E, MEF2D, PGR, APOA1, TSPAN2, FEZ2, SCAI, NEUROG3, PPIAL4A, ASH1L, FAM13C, PAXIP1, KIF5C, CRACDL, OR7A10, VPS53, SLC6A1, PRO2012, HRH4, TRMT9B, ADAM18, OR7E19P,
RBP4, CLEC4E, SH2B3, ACTN2, CACNA2D1, ATG10, ZFAND3, PHYHIP, IGHG1, SLC2A11, THRB, CAPN2, RXFP3, OSBP, CNOT4, MAS1, ZNF395, PKD2L2, SLC7A2, MRPL41, SNTB1, MAB21L1, SLC1A5, MB, GNB5,
CASR, FGF16, ESR2, ST3GAL4, LOC441204, ZNF324, OR2H2, BAIAP2L2, CFAP46, DPYSL4, IL1A, MMP24, TTTY2, CADM3, RANBP1, GLUD2, HHLA1, LOC100130741, COX6A2, PTPN1, TNFSF11, PCDH11Y, SH2D3C, TDRD1, F10,
RPE65, SLC2A9, CRIM1, RPAIN, ECSIT, NDUFA5, LEP, MTUS2, CCNT1, CBX8, FCGR1A, RNF6, IRX5, SPO11, PDPK1, DDX25, KRT19P2, CEBPB, CD247, CDC40, SCN11A, REM1, ARHGAP32, PSG11, ATP2B3,
PTGFR, ZNF674, ZNF480, PMFBP1, GPATCH2, TRPV5, OR3A2, SAYSD1, TP53I11, CD52, RAPGEF1, MYH13, ZNF778, TLL1, DST, NBR2, EDDM3B, RTF1, LRTM1, DENND6B, TRPM3, MYBPC2, MIA2, RBFOX1, CAV3,
HSD3B1, MTMR8, FBXO11, PAX4, GREB1, RARA, ACHE, PLIN1, CARF, MAP3K20, RASAL2, MAP1A, N4BP1, XCR1, RARS2, SPINT3, DGCR6L, PDE1C, TRDN, HR44, FAM153A, TUBA1B, CCDC33, MAPK4, TRIM26,
LAGE3, GEMIN7, DUSP9, SEC14L3, DOCK5, ACO2, SLC35F5, FSCN2, FAM224A, CRHR2, CCZ1, COL4A4, TAS2R16, SYCE1L, GGA2, OBP2A, SMIM14, GCM1, H3-4, EPPIN, ELAPOR1, TRAF3IP2, RAD21L1, TIAM2, JMJD6,
ACVR1B, NOX3, PLEK, NME1, NDUFAF5, ACTR1B, CASP1, ELP6, FOXJ1, CEP112, CDH16, IL13RA1, FDXR, ANKRD6, CPLANE1, KRTAP4-7, AAK1, STATH, POU4F3, TAS2R1, DGKI, ADAM17, IFNA1, TYMP, CAPN10,
PAPOLB, LRRN2, CLDN14, KCNK13, ZNF391, SPACA1, TF, SCN10A, USP53, KNL1, OR2F2, SH3BP4, TLR4, WRN, RAD54B, CMKLR2, MGC2889, LCOR, SUGP2, HPS6, OLAH, MUC6, C11orf58, KRTAP2-4, ANKRD2,
NSUN7, SUPT5H, HS3ST3B1, KIR2DS4, HES2, IL25, SYT13, RRP12, PLA2R1, NIPBL, STAR, PTPRN2, FBXO4, SYNPO2L, PSG7, PSMD11, MTRF1, INVS, OR10H3, TMEM74B, TNNT3, ITGB1, ATP5F1D, FADS3, ZNF205-AS1,
LOC1720, GRIN2C, HCG4, PPARG, AGBL3, MINAR1, LHX3, CETN1, GSK3B, MCF2L2, CDH4, LOC100508797, RIMS2, PCDHA2, ARC, DLGAP4, LINC00837, IFNA2, HTR7, KAZN, OR12D3, GPLD1, TRIL, CMA1, MORC2

Down-regulated or lower (300):
AASDHPPT, ABCB11, ACAP1, ADAMTSL3, ADCYAP1R1, ALKBH1, ALKBH4, ANKMY1, APPBP2, ARFIP2, ARHGAP1, ARHGEF12, ASB1, ASNSD1, ATG16L1, B4GALNT1, BARX2, BHLHE41, BRD2, BRD8, C12orf43, C6orf47, CAMKMT, CAMTA2, CAND2,
CANX, CAPZB, CASKIN2, CCDC134, CCDC57, CCNI, CCS, CDC20, CDC25A, CDC27, CDC6, CDK13, CDK2AP1, CDKN2A, CDYL, CELSR3, CEP76, CFAP410, CFL1, CHAF1B, CHRNE, CHST10, CIAO1, CKAP5, CLDN16,
CLN6, CLPTM1, CMTR1, CORO7, CPLX2, CRCP, CRELD1, CRYBB3, CSNK1G3, CT55, CTSW, CUL5, DCAF8, DCHS2, DCTN5, DDX31, DDX43, DDX49, DGUOK, DHX30, DHX40, DHX8, DICER1, DKKL1, DNM1,
DNM2, DOCK6, DOLPP1, DUT, EDC4, EEF1AKMT2, EEF1G, EFS, ELF2, EMID1, ENOPH1, EPS15, ERMAP, EXD3, FBXO41, FERRY3, FGF3, FGFR4, FOLH1, FOXM1, FSCN3, FXN, GAPDH, GGTLC2, GNAS,
GNG10, GPBP1L1, GPR176, GSTT4, HABP4, HAND2-AS1, HDGF, HERC3, HMGB1, HMGXB3, HNRNPA1, HOXA11, HOXD9, HRAS, HSD17B3, HTR5A, HYDIN, IFNB1, IKZF4, IL21R, IL36RN, IPO9, ITFG2, ITPA, JAG2,
KCNAB3, KCNN1, KDM4D, KIAA0894, KIDINS220, KIF2A, KIR2DL2, KRR1, KRT3, KRT9, LCAT, LETMD1, LHX5, LIME1, LIMK1, LINC00328, LMAN1, LOC646934, LOC647070, LTA, LTC4S, MACIR, MADD, MAGED1, MAGEF1,
MAP3K12, MATK, MBNL2, MED27, METTL18, MNT, MRM1, MST1R, MT2A, MTCL2, MTNR1B, MTOR, MYO1B, N4BP2L1, NCAPH2, NKTR, NOX5, NPC1L1, NPFFR1, NPHP4, NRF1, NRIP2, NSD1, NTM, NUP88,
NXN, OGG1, OR1F2P, ORC2, PAAF1, PANK4, PCDHA5, PCF11, PCLAF, PCNP, PCYT1A, PDE3A, PHACTR4, PHLDA2, PIAS3, PIM2, PINK1, PKN1, PLCG2, PLSCR3, PMEPA1, PML, PMS1, POLDIP3, POLG,
POLR1HASP, POLR3F, POU5F1B, PPP2R1A, PPT2, PREB, PRKACG, PSD4, PSMB10, PTGES2, PTPRF, PTTG3P, R3HDM1, RAB27A, RABIF, RALGAPA1, RANGAP1, RBBP9, RBM15B, RBMS2, RFTN1, RFX2, RNF185, RNPEPL1, RPL12,
RPL13A, RPL23A, RPL27, RPL3, RPL30, RPL32, RPL34, RPS12, RPS13, RPS2, RPS24, RPS6KB1, RPSA, SEMA4G, SEMA6C, SERPINF2, SETD2, SF3B4, SH3GLB2, SIPA1L1, SKAP1, SLC11A2, SLC13A4, SLC25A38, SLC33A1,
SMG5, SMIM7, SMYD2, SNRNP27, SOS2, SPAG7, SPG21, SPTLC3, SQSTM1, SSB, STRADA, SUPT6H, SUPT7L, SYDE1, SYT17, TADA3, TAF6L, TAOK1, TARBP2, TBX19, TBXAS1, TCF25, TCF3, TIMM10B, TM2D1,
TMEM143, TMEM222, TNP1, TOLLIP, TOP1, TRAPPC4, TRGV5, TROAP, TTLL3, UBA6, UBE2I, UBE2L3, UBE3B, UBE4A, UPK3B, USP19, VPS4A, WDR11, WDR59, WIPI2, ZMAT4, ZNF142, ZNF24, ZNF747, ZWINT
